# DENND5A

Organism: Homo sapiens
Source: CM4AI KOLF21J CRISPRi Gene Perturbation Atlas, Harmonizome

Up-regulated genes (284):
A3GALT2 ABCB1 ACE2 ACP7 AGBL4 ALOX15B AMN1 ANKDD1A ANP32E ANXA1 ANXA8 ARHGAP40 ARR3 ARSF ASB11 ASB12 ASB14 ATAD2B ATOH1 ATP13A5 AWAT2 B3GALT2 B3GNT6 BHLHE40 BTK
BTNL9 C4orf33 C7orf33 CABP2 CAPS CATSPER3 CCDC166 CCDC17 CCDC198 CCL25 CCL3L3 CD300LF CD6 CD80 CD8B CDC14A CDCP2 CDK10 CES4A CFAP65 CFHR3 CHRNB4 CHRND CHTF8 CIMIP2C
CLDN2 CLEC4M CLIP4 CLTB CNDP1 CNKSR2 CNTN5 COX7A1 CREB3L3 CSMD3 CT55 CYP27B1 CYP2U1 DIRAS3 DMGDH DNAAF1 DNAJC5G DPEP1 DRD2 DSC1 DYRK2 ECE2 ELOVL3 EMC10 EPOR
ESPNL EXD1 F2RL3 FAM174B FAM90A24 FBXO3 FBXW11 FCER1G FCMR FGFBP1 FGFR2 FMO3 FOXP3 FUOM FUT8 FXYD5 GADL1 GFI1B GGN GJB5 GOLGA8K GOLGA8Q GPAA1 GPR61 GPR82
HAPSTR2 HCRTR2 HEATR9 HHEX HHIPL2 HPS5 HSPD1 IFI27 IFNE IL12A IL21R ISLR ITGA11 ITGB3 KCNA2 KHDC3L KIF15 KIF3A KLHL1 KRT17 L3HYPDH LAMP3 LCN15 LCNL1 LGALS2
LGI1 LGSN LILRB3 LIPI LIPJ LKAAEAR1 LMLN LMO2 LMOD2 LRRC36 LRRTM2 LY6G6C LYRM9 MAB21L2 MACF1 MCMBP MEIG1 MESP1 MGAT4D MOSPD1 MPDZ MPL MPLKIP MPP4 MS4A4A
MSC MYBBP1A MYH6 MYT1 NDUFS3 NDUFS5 NGB NSMCE2 NSUN6 NWD1 NXPE2 ODF4 OLAH OOSP1 OR14A16 OR2A1 OR2AG1 OR2AT4 OR52P1 OR5A1 OR8S1 OTOP2 OTUD7A OTX2 PARP3
PAX7 PCCA PCDH1 PCDHA3 PCDHGB3 PCK1 PDCD6IP PDE6C PEX13 PIGQ PLK5 PNPLA1 PNPLA2 POMT1 PRB3 PRDX1 PRICKLE4 PRKAA2 PRSS21 PRSS36 PRTN3 PSTPIP1 PTH2R RAB14 RAD17
RAD51AP2 RAD51B RAET1E RALGAPB RASAL3 RASL11A RBMS3 RHBG RHOF RIOX2 RNASE9 RNF17 RP1 RPS3 RTL5 RTN4RL2 S100A1 SAA4 SCRT2 SEC14L3 SELPLG SHE SIX2 SLC25A34 SLC26A9
SLC28A2 SLC46A3 SLC47A2 SLC4A1 SLC8A2 SMARCE1 SMIM11 SMIM19 SMPD1 SMURF2 SOSTDC1 SOX7 SP140 SPCS2 SPEF1 SPEM2 SPINK14 SPNS2 SPRED2 SRSF11 STAB1 STRIT1 TBC1D28 TCHH TEKT2
TEX48 TEX52 TEX53 TIMD4 TM4SF1 TMEM71 TNNI1 TREH TRIM7 TRPC7 TRPM8 TTC13 TTC16 TUBA3D UBE2L5 UBFD1 UCHL3 ULK2 UQCRC2 USP6NL UTS2R VSX2 WDR55 WEE2 WFDC1
WFIKKN1 ZC2HC1B ZEB2 ZKSCAN5 ZNF428 ZNF483 ZNF556 ZNF563 ZNF728
